Organism: Homo sapiens
Source: Harmonizome dataset Carcinogenome Chemical Perturbation Carcinogenicity Signatures
Set type: small molecule perturbation
Association: gene-small molecule perturbation associations by differential expression of gene following small molecule perturbation
Measurement: gene expression by L1000 assay

Increased expression (36):
LAGE3, HLA-DMA, CHMP6, ADRB2, GSTZ1, E2F2, ARL4C, EPN2, PRR15L, EGF, SSBP2, TXNL4B, CCL2, CHN1, TBXA2R, GPATCH8, MYBL2, NLGN3, PCDHB11, ZNF589, EFNA4, NOSIP, STXBP2, EVL, H2BC11,
MCUR1, PSIP1, TGFBR2, STK26, RUFY1, USP6NL, TRIM13, AMFR, PLAG1, ECM1, PDE4D

Decreased expression (25):
TIMM9 CNDP2 CDC20 HEATR1 TLCD3A HSD17B11 COG2 CCNB2 CAB39 OXA1L FBXL12 RFC2 HSPA8 CRK SNX11 FIS1 TSKU CHIC2 RNF167 NRIP1 CDC25B SPRR2B KIT ERO1A SPRR1A

Gene set: CRCGN008_HEPG2_24H:I23
felbamate 1.26 um perturbation at 24 h in HEPG2 (Carcinogenome)
